# sirolimus-5218

Organism: Homo sapiens
Source: Harmonizome dataset CMAP Signatures of Differentially Expressed Genes for Small Molecules
Set type: small molecule perturbation
Association: gene-small molecule associations by differential expression of gene following small molecule perturbation
Measurement: gene expression by microarray

Increased expression (98):
DEPDC5, GNAT2, TTC23, MAP2K5, ARTN, FGF12, IFNA14, GPR143, MAFF, GREB1L, NSUN6, TSPAN31, POU2F2, CROCC, PLCD1, RHBDD3, SPN, GREB1, PTGER3, PDE4C, TP63, ERG, GPNMB, TAOK1, ATP6V0A4,
WDTC1, PBXIP1, NEAT1, SPAG4, HAMP, UNC93B1, RPS4Y1, NUP62CL, ALPG, C1orf54, YPEL1, RPS6KA5, NAG18, PDK4, PSG9, AGRP, KRT15, MAN1A2, FBXO2, ELP6, ALK, PLLP, ATF7IP, HYAL3, TIGD6,
KIAA0319L, MFAP2, CUL7, NSD3, HTR1F, PTGDS, NR6A1, SCN10A, MSL3, IGHA1, COMT, APBB2, MBNL2, FLJ22184, ICA1, GLB1L, NOL10, CTNS, STAB2, IKBKE, BBC3, S100A7, ODAD2, NOVA2, UCN,
TXNIP, KLHL24, KCNN2, MAP4, PTK6, ASPH, SPAG8, SERPINF1, HCAR3, ZNF862, ZSCAN2, TCP11L1, GABARAPL1, CACNB1, CD36, LTBP2, PCDHGA8, RAB6B, KCND3, TRIM21, S100A9, GRB7, GRIK5

Decreased expression (98):
AGO1, AKIRIN1, ALDOC, ALPK1, ARSB, ATG4A, AUNIP, BCL11B, C1orf105, CA5BP1, CCDC86, CCDC88C, CDC25A, CEBPG, CHST7, COA7, CORO1A, CPTP, CRYBG3, CTDP1, CTPS1, CYP26A1, DDIT3, DDX31, DEAF1,
DFFB, DNAJB6, DUSP5, DVL1, DZANK1, E2F8, EIF5, EMSY, ENO2, ERN2, FASTKD5, FKBP14, FUT1, GALK1, GNB1L, GSTT1, HTR1E, IDH3A, IFI6, IFRD1, IP6K1, ITGA3, KREMEN2, LRRC8E, LYRM9,
MAFB, MAMLD1, MAPKBP1, METTL1, MNX1, MSL1, MTHFS, NALF2, NXN, P2RY6, PCTP, PLCXD1, POGLUT1, PPP6R3, PRR3, RAB11FIP5, RAI14, RAPGEF6, RFTN1, RGS16, RIGI, RNF25, RNF31, RPIA, RPL13P5,
RRP9, SLC4A2, SLC68A1, SPHK1, SPRY2, SRRD, STEAP3, STRN, SUSD4, TAB1, TAP1, TRPV1, TSLIG2, UBE2Q1, UBE2S, UBQLN4, URB2, WDR3, WDR4, WDR91, ZBTB39, ZNF34, ZNF692
